# LJP009 A549 24H-JWE-035-1.11

Organism: Homo sapiens
Source: Enrichr library LINCS L1000 Chem Pert
Set type: genes differentially expressed after treatment with a drug or compound
Resource: https://clue.io/

Up-regulated or higher (2):
GJA1, TXNIP

Down-regulated or lower (9):
- H4C3 (H4 clustered histone 3)
- CKS2 (CDC28 protein kinase regulatory subunit 2)
- POLE3 (DNA polymerase epsilon 3, accessory subunit)
- ITM2C (integral membrane protein 2C)
- SERPINA1 (serpin family A member 1)
- TEX10 (testis expressed 10)
- NGRN (neugrin, neurite outgrowth associated)
- ITGB1BP1 (integrin subunit beta 1 binding protein 1)
- STEAP1 (STEAP family member 1)
